Organism: Homo sapiens
Source: Harmonizome dataset CM4AI KOLF21J CRISPRi Gene Perturbation Atlas
Set type: gene perturbation
Association: gene-gene perturbation associations by differential expression of gene A following perturbation of gene B
Measurement: gene expression by RNA-seq

Increased expression (250):
FOXP3, UNC5CL, KPNA7, F5, TMEM236, IL2RA, ADAT3, ALG10B, P2RX2, CD53, FCGR2A, PTCRA, C16orf78, LURAP1L, GSTT2B, TMEM88, C17orf113, LYZL4, VPREB3, PPP1R27, CASP4, LRRC10B, PRSS41, FGL1, TNS4,
OLFM4, C3orf22, XCL2, NUGGC, SPINT3, C11orf86, OTUD6A, PERM1, TBX15, ADAMTSL5, PECAM1, ATOH1, RGPD4, IFITM10, OR6J1, DDX53, BTBD16, IRX1, ICAM2, MYOZ2, OR4M2, TTLL8, LVRN, ETV2, MOGAT3,
OCSTAMP, ANKK1, OC90, C1GALT1C1L, FAM216B, BMP3, GALR3, RAB7B, THSD8, APOBEC3H, TREX2, SRPK3, WNT16, FAM228A, GATA3, OR7D4, KL, LRRC72, AVPR1B, OR10H5, EIF2S3B, ZNF475, SPAAR, SMIM43, SERTM2,
EZHIP, GARIN6, H2BW1, MPIG6B, PLAAT4, PTH, PAK1IP1, GUCA1C, PET117, MTRF1L, USP29, SCN2B, ALOX15, KNG1, SERPINA11, IL22RA2, OASL, PTPRC, TRIM63, ZNF28, MYH13, AWAT1, IL6, OR2A14, OR2AT4,
ANXA10, TNFRSF17, NXPE1, TRIM15, CRTAM, EVPLL, CGB7, TRIM50, IL36R, TAF7L, C2orf66, LCN1, NANOGNB, SPATA31E1, CXCR6, FATE1, HSD17B13, EFCAB9, CST1, CSTA, HBE1, SLA2, COX7B2, PLA1A, PDK4,
GAS2L2, PCDHAC2, GPR149, MOBP, TRIM9, UBXN10, ITGAM, HIGD2B, PRH2, PDCD1LG2, HTR1B, SMIM17, AICDA, HLA-DQA2, FAM135B, KIAA1210, CCL23, HS3ST6, FITM1, PSMA8, DBX2, IFNE, C9orf50, CHRFAM7A, DCAF8L2,
TEX38, ARMCX2, FCN3, FUT6, ADRA1B, WFDC10A, MSANTD1, ADAM20, TAS2R46, HSPB9, SLC6A12, RETREG3, PCDHGB7, TGM2, GP1BA, TMCC3, BRPF1, ZNF587B, RCE1, ACTMAP, TAB3, INSR, ZIM3, MRPS26, EXOSC8,
TOGARAM1, DLD, CCDC183, ACTA2, BAG5, LRRC59, ZSCAN12, PRPSAP1, TARS2, MICOS10, PTH2, FAU, FZD3, RPS3A, ABHD18, POLR1D, ABCA4, GID8, AASS, H2AC20, NHP2, ZNF311, HNRNPD, CAPN10, DAO,
GATA1, MYCBP, CNTFR, RER1, RIOK1, RNF43, EFHD2, PNPLA2, ZNF624, APLP2, RPL13, CDC25A, CABP1, QKI, MON1A, ERAP1, TM7SF3, TRPC5, LRRC45, MAD2L1, RINT1, ADAM23, OTUD1, MORF4L1, PGAP2,
USF3, FADS3, FN1, PPP1R14B, CHN2, SUCO, SLC5A11, TMEM151A, DPRX, ANKRD61, RAD9A, CRIP1, LIG4, RMC1, SSTR2, TMPRSS5, ZFP92, LMAN2L, UNG, KCNA3, RPL5, IP6K1, TMEM182, COL6A2, MAGED1

Decreased expression (104):
ZNF536, FGF1, TMEM215, NRXN3, P2RX3, NECAB1, ALKAL1, PATL2, PCDHGB2, BCO1, PEAK3, UCP1, TMEM139, TRIM73, CPB2, HUS1B, NRSN1, CPZ, KRTAP5-11, UPB1, FOXA2, ANKS4B, PLA2G2A, EXD1, FAM3D,
SLC25A34, SDS, HNF4A, TRHR, GJA9, TEX12, KLK15, SAMD15, SOAT2, CALM1, CYP2F1, ACTA1, PBXIP1, TRMT10B, PPP1R3C, ABCA2, ME3, NPHS1, ANKFN1, THSD4, OLFML2A, TMEM130, CDK17, BEX4, THNSL2,
PDIA5, MTUS2, CCDC71, HRH2, FHIP2B, SPAG9, ZNF84, ZPR1, ABCA12, SLC7A2, HBQ1, GRIA3, ZNF808, PRKDC, PTPN23, TSPAN15, GNG3, NKAIN2, FARP2, PRSS50, RELL1, SLC7A5, TRIM38, STK10, TGFB1I1,
MORC2, MAP3K5, TMEM63B, VAV3, TLE1, ZNF619, PSORS1C2, DHX8, ENTPD7, TENT5A, PI4KB, NES, UBIAD1, FEM1B, BCDIN3D, ZNF700, ZNF710, OR52A1, ECE1, DCLK1, NKAIN1, RYR1, ZC3H7A, PAPPA, DGKG,
LGR6, WNT2B, E4F1, MED14

Set: PHF11
PHD finger protein 11.  (NCBI Entrez Gene Database, 51131)
